Gene list: BRD-K72414522_AZD-5438_LNCAP_3_h_1.11_um
Species: Homo sapiens
Database: Harmonizome dataset LINCS L1000 CMAP Signatures of Differentially Expressed Genes for Small Molecules
Set type: small molecule perturbation
Association: gene-small molecule associations by differential expression of gene following small molecule perturbation
Measurement: gene expression by L1000 assay

Increased expression (39):
- SH3YL1 (SH3 and SYLF domain containing 1)
- SLC39A8 (solute carrier family 39 member 8)
- ALDH1A3 (aldehyde dehydrogenase 1 family member A3)
- EPCAM (epithelial cell adhesion molecule)
- FOXF1 (forkhead box F1)
- TNS1 (tensin 1)
- FRZB (frizzled related protein)
- DES (desmin)
- VARS1 (valyl-tRNA synthetase 1)
- AKR1C1 (aldo-keto reductase family 1 member C1)
- SERPINE2 (serpin family E member 2)
- IGL (immunoglobulin lambda locus)
- MCOLN1 (mucolipin TRP cation channel 1)
- HLA-DQA1 (major histocompatibility complex, class II, DQ alpha 1)
- PRKCQ (protein kinase C theta)
- LGALS3BP (galectin 3 binding protein)
- RGS5 (regulator of G protein signaling 5)
- ABHD6 (abhydrolase domain containing 6, acylglycerol lipase)
- INHBA (inhibin subunit beta A)
- HS2ST1 (heparan sulfate 2-O-sulfotransferase 1)
- PNPLA6 (patatin like domain 6, lysophospholipase)
- ROBO1 (roundabout guidance receptor 1)
- AGR2 (anterior gradient 2, protein disulphide isomerase family member)
- STEAP1 (STEAP family member 1)
- SPINK1 (serine peptidase inhibitor Kazal type 1)
- STAP2 (signal transducing adaptor family member 2)
- YWHAB (tyrosine 3-monooxygenase/tryptophan 5-monooxygenase activation protein beta)
- 1060P11.3
- AGL (amylo-alpha-1,6-glucosidase and 4-alpha-glucanotransferase)
- PLS3 (plastin 3)
- TSPAN8 (tetraspanin 8)
- TRBC1 (T cell receptor beta constant 1)
- EEF1A2 (eukaryotic translation elongation factor 1 alpha 2)
- CDH11 (cadherin 11)
- TUBB6 (tubulin beta 6 class V)
- CXCL14 (C-X-C motif chemokine ligand 14)
- SCG2 (secretogranin II)
- FLRT2 (fibronectin leucine rich transmembrane protein 2)
- ASPN (asporin)

Decreased expression (46):
ADAMTS5 ADRB2 AURKA AUTS2 BCL6 CBR3 CCNE2 CCNG2 CD24 CDC25A CDCA4 CEBPA CITED2 CKS2 DNAJB1 EIF5 FCGBP GIMAP4 GPER1 HMOX1 JADE1 LXN MCL1 MT1X NRN1
PDP1 PEG10 PFKFB3 PUF60 RARRES1 SGCE SLC1A1 SLC25A14 SLC2A5 SYT17 TCN1 TFAP2C TIMP4 TMEM100 TMEM50A TMSB15A TNFSF10 VGLL4 YKT6 ZIC1 ZNF217
